Organism: Homo sapiens
Source: Harmonizome dataset Sci-Plex Drug Perturbation Signatures
Set type: drug perturbation
Association: gene-drug perturbation associations by differential expression of gene following drug perturbation
Measurement: gene expression by RNA-seq

Increased expression (500):
GAPDH, KRT8, RAB10, KRT18, MYO1E, ACTN4, ENO1, ALDH1A1, RBM47, AKR1C3, PKM, CELF1, AKR1C2, TBC1D5, PPP3CA, PDE3A, GPC6, DOCK5, ABTB3, TMCC1, ABCC2, ERC1, PTPRM, NT5C2, ACACA,
PDE4D, UBASH3B, SPIDR, EFNA5, USP32, GRB2, MEIS2, RPLP1, CYRIB, PDE4B, EXOC4, PUM3, GAB2, BAZ1B, NFIA, VCP, ANXA4, SRSF4, MED13L, SLC39A11, HSP90AA1, KYNU, HECTD1, RFWD3, NSD2,
SNRNP200, PACSIN2, COL5A2, PDS5A, MTA3, LRP1B, ANKRD17, CUEDC1, FLNB, MYOF, HDAC4, CNIH1, HDAC8, MPRIP, CUL3, RABL6, GSE1, TOP2A, GULP1, NEIL3, MRPS27, MPG, MYO9B, CDIN1, NPTN,
ARHGAP11B, SMC4, OSBPL10, NFATC3, LRIF1, THADA, ACTR2, LIN52, PARD3, CMSS1, AHCTF1, EXT1, RBFOX3, ASPM, GPATCH8, PSMD8, CARMIL1, SET, PRKCE, TENT4B, PHGDH, PELP1, FHIP2A, DIAPH1, LGR4,
DPP8, PCSK7, CEP350, BRIP1, TCF12, CEP112, AFAP1, FOXK1, POLDIP3, DNM2, BAZ2A, DIDO1, AP3B1, AKR1C1, MAP4K5, TGIF1, DSCAM, TUBB, ARRB1, KLHDC10, EREG, VOPP1, ANKFY1, CHD4, BICC1,
ABHD3, POLR2E, KIAA0753, CELSR1, STAG2, NEDD4L, SENP6, KDELR2, BBX, MSI2, ARL8B, PCSK6, MINK1, DNMT1, PRRC2C, PARD6B, KLF5, TMF1, EPB41L1, ITGAV, ZDHHC20, CCT2, TLE1, S100A11, POLK,
DHX34, PHACTR4, PSMD2, PALLD, RHOA, LDLR, JARID2, EEF1D, ERH, SYNJ2BP, CCAR1, SMAD3, ANXA1, RASA2, ELP2, MTIF2, UBR3, EVI5, CAMK2D, KIF2A, TEAD1, AGFG1, AFF1, FAF1, HELB,
MED27, RAI1, NBDY, SUSD1, ALMS1, BCAS3, BRCA1, AMBRA1, CDK6, CNN2, IL6ST, MAP3K13, CENPF, PSMD1, RPL30, FARS2, NDC1, CPLX2, FYCO1, KIAA1671, HSPH1, SEC16A, COP1, IPO5, ASAP1,
SCMH1, LDHB, B4GALT5, DOK4, S100A10, ZC3H4, AFTPH, XPO1, GCLC, ZFYVE9, TMEM164, VPS53, VIRMA, TMEM168, WNK1, LARP4B, MDN1, PTMS, NPAS2, KRIT1, SIK2, PGK1, TBL1XR1, EXOC6B, SPRED2,
ZCCHC14, FAF2, SPTAN1, GNA12, TUBA1B, LCORL, ZBTB11, AFG2A, ZNF236, UBE2G1, ELOVL5, DOCK10, SYNE2, DPP3, METTL2B, HOOK3, POLR2L, GPAT3, ANLN, BPTF, DNMBP, DHCR24, ARHGDIA, ATF7IP2, IQSEC2,
BTBD7, CENPP, DARS1, SEMA4B, KDM2A, MIPOL1, YARS1, ATXN2, PEAK1, CMTM8, ABLIM1, ANKIB1, DCAF7, CCT4, NR2C2, COPE, ITFG2, TPI1, LGALS3, CMTM4, LRIG1, ZMYND8, NLK, CAMKMT, UBE2Q2,
MTOR, PAN3, HECW2, LIN54, CCND3, INPP4B, BSG, SREBF2, SUFU, BMPR2, MASTL, KIAA1549, CORO1B, RPL19, RSRC1, PAWR, DTNB, CDC42SE2, GATAD2B, GPATCH4, CANT1, MAP3K20, APIP, AREG, RAB3IP,
MAML3, ETV6, ELF2, ARHGAP18, KIAA1217, USP22, STK38, GPBP1, RMDN1, TMTC2, TULP4, HOMER1, MYCBP2, NUCKS1, RPH3AL, MAP3K5, NUDC, COX7C, JADE3, EGLN1, SLC38A6, TPM3, RBL1, PANK2, GNPDA1,
VGLL4, ZNHIT6, KIAA1958, NEDD9, MIB1, DLGAP4, ATAD2, SCARB1, AKAP10, GPATCH2L, ADCY9, FOXM1, CUL2, EYA4, TSPAN15, METTL8, KDM1A, TCERG1, FAM193A, MYRF, EIF3G, PPFIA1, MAST4, UBB, TRAPPC9,
GFRA1, SAV1, AIFM1, UXS1, TUSC3, NUP205, CSNK1G2, ATP5F1D, B3GALNT2, ABCG2, ZNF195, CAMSAP1, NOP56, LEMD3, SRP14, ALCAM, MEF2D, AVEN, TPST1, SEPTIN9, CRADD, PRPF8, GXYLT1, COPG2, KSR1,
ATP5F1B, FLII, WDFY1, IFT172, TPX2, TSC22D2, SIRT7, TRIM24, SLC35F2, ANKLE2, INCENP, DAPK1, CEP164, SREBF1, EGFL7, MIA2, SETDB1, EHMT1, DCAKD, EPB41L4A, ZNF680, CACUL1, HLCS, ZC3HAV1, FRMD5,
LY6E, CLIC4, DIS3L2, FAU, CHD3, HIPK3, HOXB7, WSB2, RUFY1, DIAPH3, KIF3C, DDX39B, KANK2, KCTD1, NAPB, MEAK7, ANXA2, SLC39A14, RNASEH1, SIL1, ABHD2, ACADVL, SIRAL2, PPM1A, STRBP,
SCFD2, RPS20, INVS, WARS1, UGGT1, ATPSCKMT, RNASE12, VPS25, TANC1, DHX15, TBC1D10A, HS1BP3, TLK1, MPHOSPH10, SPAG9, BANP, RBBP6, SAE1, VPS4A, AGK, KMT2C, ETF1, CFLAR, ATP2A2, CFAP44,
RAD18, XYLT2, MGST3, KIF21A, ACOX1, IDH3A, ALDH3A1, NARS1, WDR35, CCNF, FNBP4, CAPN7, GFOD1, YBX3, TUBB4B, PCM1, MICU2, CARM1, CEP128, CENPE, AASDHPPT, KLHL42, SNX5, CCT5, INPP5A,
LCLAT1, CCT3, BRCA2, HNRNPH1, MANBA, POLR1B, YTHDC2, PSMD4, EIF4E, MLEC, CDC7, CDC16, VAV2, CAPN1, GLI2, HNRNPM, ALG12, NOC2L, INTS3, IQGAP2, MAP2K1, USP9X, EPDR1, HCFC1, ADCY8

Decreased expression (500):
ABCC3, MUC5AC, LPGAT1, JMJD1C, TXNRD1, EHBP1, PDE10A, SCD, IGFBP4, NRG1, ZBTB20, SLC7A5, APP, RRBP1, THSD7A, EZR, MUSK, WWOX, HM13, ATP2B1, HIP1, ARL15, LIMCH1, DCBLD2, PTPRK,
STK24, PTGR1, VPS72, MTUS1, ERC2, TPM4, SH3D19, GSK3B, PLAUR, LPP, EML4, ROBO1, SLC23A1, SH3RF1, KANSL1, VCL, MLPH, RBM6, VPS13C, RHPN2, ADNP, PATJ, GLIS3, DOCK1, TAOK1,
PCYOX1, KDM3B, FMNL2, MRPL13, ZNF638, SMAD2, MYADM, ITGA3, VIM, GPRC5A, GPX2, MKLN1, ARHGAP26, TANC2, EPC1, VMP1, RPRD2, TMBIM6, TAOK3, CANX, POLR1A, MYO1D, DHDDS, MTHFD1L, SLC38A2,
NUP160, TBC1D14, TNFRSF10B, CACNA1D, SLC41A2, FAM222B, NCOA2, GPCPD1, CDK13, RPS16, FAM107B, PTPRA, ICE2, YWHAE, STT3B, CLU, AK1, KIAA0319L, CP, RACK1, TNRC6B, RPL32, SUMF1, AKAP12, ST6GAL2,
USP34, TBC1D8, BMPR1B, MED13, RIN2, NQO1, APBB2, CNTNAP3B, EPS8, MACROH2A1, IMMP2L, USP15, PUM1, PHACTR2, SP3, HDLBP, KANK1, TRPM7, PLPP1, N4BP2L2, FHIT, NTN4, MAVS, ZNF609, PHF21A,
RPS29, USP3, TNPO1, SPATS2, RAPH1, ABCC4, FBXL17, TGFBI, PHC3, CTSD, TMEM41B, EVA1C, FNDC3B, LTBR, RPS19, LRP10, AGAP1, CPLANE1, RPL27A, MBNL1, PLA2G4A, SLTM, GOLM2, TRIO, ZFHX3,
ARHGEF28, ITCH, ASH1L, NMT1, NBAS, SNAP25, SMOX, MACROD2, IDH1, BMPR1A, MUC5B, NRP1, AUTS2, CLIP2, GCLM, CALR, SPTBN1, KAT6B, GABRB3, WWP2, MKI67, HACD3, VPS35L, PTRH2, TNRC18,
UBR5, BRAF, ARFGEF1, CDS2, MAPK8, DNAAF9, RPN2, MAP4, PCMTD1, TNFRSF1A, SETX, LRPPRC, NF1, DNMT3A, PSD3, SLC38A1, SFTPA2, SYAP1, SDCCAG8, MAP3K14, PLD5, AXL, SVIL, HSPA5, YWHAQ,
BAIAP2L1, ADAM10, PIP5K1A, KCNT2, SQSTM1, PSEN1, SUGP2, ZNF292, PLCB4, ERBIN, LRBA, PAIP2, YTHDF3, TPM1, LAMC1, AHI1, ANKRD26, MBTD1, NEBL, VASP, MINDY2, ANK3, ZMYM2, RC3H2, PTPRG,
PPP6R2, SHLD2, ARMH3, FADS2, UBE3C, MPHOSPH9, DAG1, GIGYF2, ZNF532, RBMS1, SLC16A4, ITGB5, SEC11A, ETNK1, ABI1, METTL16, PDE7B, SERPINE1, THRB, CCDC57, ATAD2B, CLDN2, CPSF3, OGA, CHST11,
UBE2D2, FAM13B, COL4A5, CTDSPL2, LGALS3BP, SNRPB, ADAM17, KIF5B, CUX1, NPM1, NFAT5, THOC2, DHX57, MARF1, SYNGR2, PALS2, KAT6A, PHF20, RPS18, PDLIM5, CEP95, IL13RA1, PLEKHA7, LTAP1, ZNF33A,
OPHN1, PLEKHA5, CTNNA1, TPCN1, PLCE1, NFE2L1, ZFP36L1, IRS2, TOR1AIP1, NCKAP5, ST3GAL3, DNAJA1, XPNPEP3, MRPS34, B4GALT1, DMXL2, TRAF3, SLF2, DDHD1, CNNM2, GLS2, CDC42BPB, ARID4B, NOSTRIN, PRSS23,
PLD3, DNAJC11, RHEB, EIF3A, XRN2, CFH, RPS21, LONP2, IFT88, KMT5B, CLIP4, ECE1, GLYR1, GNA13, YAP1, ARF4, PAQR5, FGB, COA1, CDC27, SPG21, TMEM120B, LNX1, RPS3, RNF149,
RB1CC1, PIK3C2A, RSU1, MARCHF6, AOPEP, WWP1, S100A6, USP53, SLC4A7, MFHAS1, RBPMS, VDAC2, PPP4R1, LYN, WDR27, G2E3, MINDY3, CTSL, NRP2, UBQLN1, PRKCSH, THRAP3, TRPC1, CAMK1D, MAPRE2,
PARD3B, TALDO1, ACTG1, CAPN2, AKT3, CEP89, SGMS1, RASEF, BABAM2, YWHAG, SUCLG2, SRSF10, BMERB1, RPL3, CBFA2T2, EML2, RIOK3, WWC2, CDC42BPA, VRK2, CSGALNACT1, SLC1A5, POLE, GAPVD1, NUCB2,
SND1, P4HA1, SLC25A2, KMT2E, WAC, MYO5A, LSM12, VCAN, CAPZB, PRELID2, GPRIN3, GIPC1, IGFBP3, MAGI2, IP6K2, GRN, EPN2, SMARCC1, C2CD5, C1QBP, AQR, SNX8, FOSL1, RNF138, UBAP1,
TXLNG, EIF2AK1, NSMAF, SEC13, DCTN2, CYP24A1, FTL, LDLRAD4, TSG101, SCO1, SHANK2, TM4SF20, OSBPL3, BCLAF3, RHOF, XRCC4, ATOSA, CNTLN, RAD9A, MECP2, TOGARAM1, NFATC2IP, HIF1A, NR5A2, RPL7L1,
MDM4, DHX29, SMAD6, RMND5A, DAD1, MGA, DDX56, SCAMP1, ORC3, RNF168, PAPPA, GPHN, TCF25, MVP, ZNF33B, SPINT2, LUC7L, HAGH, FGG, RANBP17, SNX14, GSPT1, TPT1, ZNF331, NFU1,
NFIB, LRMDA, ZKSCAN1, DAND5, SLC38A10, TM9SF3, GNG12, HSPA4, PDXDC1, PNPT1, HEATR6, GALNT1, TFPI, WDR43, BAX, AMIGO2, TTC19, GART, YWHAZ, CYTH3, HEATR5A, FGFR1, CACNG8, LTBP1, VAMP2,
MAP2K4, PPP1R9A, ABL1, SLC39A6, PGM2L1, POGZ, SKIL, ARHGAP12, LETMD1, TMEM87A, LANCL1, GIT2, EIF3K, RBM26, MEGF8, TTC17, RSPO3, BRWD1, AAGAB, SLC39A9, PTER, PUDP, GTF2IRD2B, SPPL2A, MAPK6

Gene list: A549_Valproic acid sodium salt_100nM_24h
Valproic acid sodium salt 100nM perturbation in A549 cell line at 24h timepoint (Sci-Plex)
